# CPC006 RKO 6H-tg101348-11.1000003815

Organism: Homo sapiens
Source: Enrichr library LINCS L1000 Chem Pert
Set type: genes differentially expressed after treatment with a drug or compound
Resource: https://clue.io/

Up-regulated or higher (135):
A4GALT, AAK1, AGR2, ALOX5AP, ANP32E, ARL6IP4, ATP2B1, ATP6V0A1, AVEN, BAD, BCL7C, BMP3, C5, CALU, CCL4, CCNC, CCND2, CD55, CDKL3, CEP104, CEP68, CHD5, CHML, CLEC16A, CLOCK,
CLU, COCH, COX7A2, CPNE3, CRCT1, CSF3R, DDX28, DNTTIP2, DTNA, DTX2, E4F1, EI24, ENDOU, ENSA, FASTKD5, FCGR2C, FNDC3A, GNA15, GOLGA2, HBB, HNRNPA3, HSPG2, HTR5A, HUNK, HUS1,
ICAM2, IDH3A, IFNW1, IFT74, IGHMBP2, IL17RC, INTS1, IPO9, IQCH, ITCH, ITGA8, ITPR1, KCNJ12, KCNK5, KERA, KIAA0509, KLHL35, KNG1, KRT31, L1CAM, LAMP2, LGR4, LMF2, LPAL2, MIA2,
MOG, MT1G, NABP1, NEU2, NOX1, NOX4, NPAS1, NPRL3, NPY, NR4A2, NRF1, NRTN, NRXN2, ODR4, P2RY13, P2RY14, P2RY2, P4HA2, PATJ, PDE3B, PDLIM4, PKP3, PLIN3, PLPBP, PPFIBP2,
PPIA, PPID, PPIE, PSMD10, PTMA, PTPN13, PYGL, RAB11FIP2, RACGAP1, RADX, RBCK1, RTN3, SLCO5A1, SOS2, ST8SIA3, STX1A, SYNRG, TALDO1, TANC2, TAX1BP1, TBC1D1, TBX10, TCF20, TM4SF1, UBR7,
ULK2, WASHC3, XK, ZFAND5, ZNF329, ZNF821, ZNF83, ZNF862, ZWINT, ZXDB

Down-regulated or lower (78):
- AKR1C1 (aldo-keto reductase family 1 member C1)
- FOXJ3 (forkhead box J3)
- CEACAM5 (CEA cell adhesion molecule 5)
- BMP1 (bone morphogenetic protein 1)
- ETHE1 (ETHE1 persulfide dioxygenase)
- EIF4E2 (eukaryotic translation initiation factor 4E family member 2)
- ZZEF1 (zinc finger ZZ-type and EF-hand domain containing 1)
- GTF2IRD1 (GTF2I repeat domain containing 1)
- IKBKB (inhibitor of nuclear factor kappa B kinase subunit beta)
- GATA3 (GATA binding protein 3)
- ESS2 (ess-2 spliceosome associated protein)
- VPS26C (VPS26 endosomal protein sorting factor C)
- FKBP4 (FKBP prolyl isomerase 4)
- DKC1 (dyskerin pseudouridine synthase 1)
- ZMYM2 (zinc finger MYM-type containing 2)
- CREBBP (CREB binding lysine acetyltransferase)
- ZSCAN16 (zinc finger and SCAN domain containing 16)
- BLCAP (BLCAP apoptosis inducing factor)
- BLK (BLK proto-oncogene, Src family tyrosine kinase)
- CDH16 (cadherin 16)
- CIB2 (calcium and integrin binding family member 2)
- GGA1 (golgi associated, gamma adaptin ear containing, ARF binding protein 1)
- COL8A2 (collagen type VIII alpha 2 chain)
- GINS1 (GINS complex subunit 1)
- HOXD12 (homeobox D12)
- CENPM (centromere protein M)
- CPA4 (carboxypeptidase A4)
- HLA-DRA (major histocompatibility complex, class II, DR alpha)
- CRYZL1 (crystallin zeta like 1)
- DDX3X (DEAD-box helicase 3 X-linked)
- ADM (adrenomedullin)
- GAA (alpha glucosidase)
- CROCC (ciliary rootlet coiled-coil, rootletin)
- ARHGAP25 (Rho GTPase activating protein 25)
- HEBP1 (heme binding protein 1)
- CDC45 (cell division cycle 45)
- PTK2B (protein tyrosine kinase 2 beta)
- EEF1D (eukaryotic translation elongation factor 1 delta)
- CDK6 (cyclin dependent kinase 6)
- COMT (catechol-O-methyltransferase)
- AKT3 (AKT serine/threonine kinase 3)
- CDV3 (CDV3 homolog)
- HCG4 (HLA complex group 4)
- RAE1 (ribonucleic acid export 1)
- THAP11 (THAP domain containing 11)
- SDHAF3 (succinate dehydrogenase complex assembly factor 3)
- ATRX (ATRX chromatin remodeler)
- SLC5A6 (solute carrier family 5 member 6)
- SLC27A3 (solute carrier family 27 member 3)
- NCAPD2 (non-SMC condensin I complex subunit D2)
- CRLF2 (cytokine receptor like factor 2)
- TRAPPC3 (trafficking protein particle complex subunit 3)
- ZSCAN12 (zinc finger and SCAN domain containing 12)
- ARL4C (ARF like GTPase 4C)
- BIN1 (bridging integrator 1)
- ARF1 (ARF GTPase 1)
- HTRA1 (HtrA serine peptidase 1)
- MACF1 (microtubule actin crosslinking factor 1)
- HNRNPR (heterogeneous nuclear ribonucleoprotein R)
- CPNE6 (copine 6)
- KNOP1 (lysine rich nucleolar protein 1)
- ATG2B (autophagy related 2B)
- ASRGL1 (asparaginase and isoaspartyl peptidase 1)
- GDI2 (GDP dissociation inhibitor 2)
- PRDM16 (PR/SET domain 16)
- GTF2H4 (general transcription factor IIH subunit 4)
- DNAJC4 (DnaJ heat shock protein family (Hsp40) member C4)
- GBX2 (gastrulation brain homeobox 2)
- DPY19L2P2 (DPY19L2 pseudogene 2)
- PVRIG (PVR related immunoglobulin domain containing)
- COLGALT2 (collagen beta(1-O)galactosyltransferase 2)
- C9 (complement C9)
- CHI3L1 (chitinase 3 like 1)
- KDSR (3-ketodihydrosphingosine reductase)
- ZYX (zyxin)
- ATXN7L1 (ataxin 7 like 1)
- DNPH1 (2'-deoxynucleoside 5'-phosphate N-hydrolase 1)
- NOP14-AS1 (NOP14 antisense RNA 1)
